# SA-1459234

Organism: Homo sapiens
Source: Enrichr library LINCS L1000 Chem Pert Consensus Sigs
Set type: genes differentially expressed after treatment with a drug or compound
Resource: https://maayanlab.cloud/sigcom-lincs/#/Download

Up-regulated or higher (243):
A2M, ABAT, ACTA2, ADCY1, ADGRF5, ADGRL2, ADIRF, AHSP, AIM2, AKR1C2, ALAS2, ALDH5A1, ALDOA, ALDOC, ALOX5, ANK2, ANXA10, ARG2, ARMCX1, ARMCX2, ASCL1, ASNS, ASXL2, ATP1A2, ATP2B1,
BANK1, BCAM, BCL2A1, BEX1, BEX3, C7, CACNA2D2, CCL19, CCN2, CCNG2, CD22, CD52, CD93, CDC42EP3, CDH1, CDK5R1, CENPE, CES1, CFD, CFDP1, CHFR, CHI3L1, CHP1, CHST2, CLCN3,
COL6A3, COX7A1, COXFA4L2, CR2, CREB1, CRISPLD2, CSTA, CTNND1, CTSE, CXCL13, CYB561, CYBB, CYP1B1, DBN1, DCLRE1C, DDIT4, DLD, DNAJA3, DNAJB1, DNAJB6, DSG3, DUOX2, EGR2, ELAVL4, EMP1,
EPB42, EPHA3, F5, FABP5, FGA, FLRT3, FN1, FOXC1, FRZB, FXYD3, GABRP, GCC2, GDF15, GIMAP4, GJA1, GM2A, GOLM1, GSPT2, GULP1, HBD, HEY1, HSPA1A, HSPH1, ICAM2, ID1,
IDH1, IFI27, ISG15, ISG20, ISL1, ITGBL1, JAG1, JUP, KIF1A, KIF1B, KLF5, KRT15, KRT19, LGALS3BP, LMO3, LRRN3, LTB, LUM, LXN, LY6D, LY75, MAFB, MAGEA3, MAGI2, MALL,
MAOA, MARCKS, MARCKSL1, MBNL2, MDK, MDM2, MEIS2, MGP, MKNK2, MME, MMP9, MOXD1, MS4A1, MSMB, MT1E, MT1F, MUC5AC, MXI1, MYBPC1, MYH10, MYH14, MYL2, NEBL, NELL2, NFASC,
NFAT5, NFATC3, NFKB2, NGRN, NOTCH3, NPY, NR1D2, NR2F6, NSG2, NTRK2, NUDT11, NUDT4, NUDT9, NUP85, OSBPL9, PAK3, PAN2, PAX5, PCDH9, PCLO, PCMTD2, PCP4, PKIA, PLA2G4A, PLBD1,
PLSCR3, PLXNA1, POU2AF1, PPL, PPP1R13B, PSCA, PTPRN2, PTX3, PUDP, RAP2A, RBP1, RET, RGS4, RGS5, RNASET2, RND3, RRAS2, RTN1, SAMD9, SCN3A, SEC14L1, SERPINA3, SERPINB5, SLC25A37, SLC35E2B,
SLC35E3, SLC4A1, SLN, SLPI, SMARCC2, SOBP, SPAG16, SPINK1, SPINK5, STK24, STMN2, STS, SULT1A1, SYT1, TACSTD2, TAGLN, TAGLN3, TBC1D9, TESC, THBD, THBS4, TIMM9, TM4SF4, TMSB15A, TNNC1,
TNNI2, TNS1, TRIM29, TSPAN1, TSPAN13, TSPYL5, TTN, TUBB2B, TXNDC9, USP22, WIF1, WSB1, XPO7, ZC2HC1A, ZFPM2, ZNF117, ZNF277, ZNF423

Down-regulated or lower (249):
ABCB1, ACOX2, ADAM12, ADH5, ADIPOQ, AK2, ALDH1A1, ALDH1B1, ALDH1L1, ALDH9A1, AMIGO2, ANKRD36, AOX1, AR, ASPH, ASRGL1, ATXN1, AUTS2, AXL, BCHE, BIK, BSPRY, BTG3, C1QTNF3, CAAP1,
CACNB2, CALML5, CALR, CAPZB, CARD10, CAV1, CCNE2, CD209, CD69, CD99, CDC25B, CDCP1, CDKN2A, CDKN2C, CELSR1, CENPB, CERS2, CHN2, CITED2, CKLF, CLC, CLCA1, CLEC11A, CLIC4, CNIH4,
CNN3, COG2, COL4A5, COL7A1, CPVL, CST1, CST4, CST7, CTPS1, CTSW, CXCL1, CXCL10, CXCL11, DAB2, DAD1, DDX3Y, DEFA5, DEGS1, DEPTOR, DIXDC1, DLK1, DPM3, EEF1D, EFHD1, EIF1AY,
EIF3L, EPHX1, EPYC, FADS2, FAP, FCER1A, FCGBP, FGL2, FLNA, FZD2, GABRE, GALNT2, GAS1, GAS6, GLIPR1, GMPS, GNLY, GPC4, GPM6A, GREM1, GSTM3, GSTT1, GZMA, GZMB, HLA-DRA,
HLF, HNRNPC, HNRNPH1, HOXB2, HOXB6, HPR, HSD17B10, HSPA2, IDO1, IKZF1, IL17RB, IL6R, ILF2, IQGAP2, IRS2, ITGA6, ITGAE, ITM2A, KANK1, KDM5A, KDM5D, KLK5, KLK8, KRT81, LAPTM4B,
LIMK2, LRIG1, MAN2A1, MAP3K5, MAP7, MAST2, MCUB, MEIS1, MET, MGLL, MICA, MICAL3, MKNK1, MLLT3, MMP11, MMP3, MS4A4A, MS4A6A, MTCL1, MUC16, MUC2, MYB, MYH9, NDUFB6, NKX2-2,
NUP155, NUPR1, ODAM, P2RY14, PAK6, PAX6, PBX1, PBXIP1, PCK1, PDLIM4, PDZK1IP1, PDZRN3, PEA15, PEX11A, PIP, PKP2, PLA2G15, PLAGL1, PLAT, PLAU, PLCB4, PLIN1, PLK2, PMF1, PMP22,
PON2, PPT1, PRPS2, PRSS21, QPCT, QPRT, RAB32, RAB5C, RAMP1, REG3A, REXO2, RNASE1, RNF139, RNF167, RORA, RPL39L, RPS4Y1, RRS1, RUNX3, S100A10, SATB2, SCGB1D2, SCGB2A1, SCGB2A2, SCML1,
SERPINE2, SERPINI1, SH3BP4, SLC12A2, SLC1A3, SLC24A3, SLC25A5, SLC27A2, SLC35F2, SLC39A8, SLC47A1, SMARCA2, SNRPB, SOCS2, SORL1, SPINK2, SPINK4, SPON1, SRPX, STAB1, STK26, SUPV3L1, TFAP2C, TFB2M, TGFB1,
TGFB1I1, TGFBI, TGFBR3, THAP11, TIMM22, TLN1, TMEM106C, TNC, TNFRSF11B, TOMM22, TPD52L1, TPSAB1, TPSB2, TRAF5, TRIB2, TSPAN4, TSPAN6, TUBB6, UCK2, WNT5A, WT1, YAP1, ZNF395, ZW10
